Carbidopa (monohydrate)_CHP-212
Homo sapiens, Harmonizome dataset Tahoe Therapeutics Tahoe 100M Perturbation Atlas

Carbidopa (monohydrate) perturbation in CHP-212 cell line (Tahoe Therapeutics)

Set type: drug perturbation
Association: gene-drug perturbation associations by differential expression of gene following drug perturbation
Measurement: gene expression by RNA-seq

Increased expression (100):
GBE1 NREP DDX1 FNDC3B NDRG1 CDH10 LINGO2 PTPRD DPH6 UBR5 SCN9A NCAM2 PDE4D REV3L FAM13A SOS1 GPC5 LGR5 ZBTB20 ITPRID2 PHLDA1 RNF213 RO60 MYCN ST6GALNAC3
LRBA AHR LUC7L3 PFKFB4 STC1 RNF150 EPAS1 SLITRK6 VEGFA KCNT2 SLC6A6 TRIM25 DST FRMD6 UNC5C BNIP3L PTEN ASCC3 EIF2AK2 MEF2A KDM4C INSIG2 MTSS2 ZCCHC7 FN1
MDGA2 LIMS1 BCAT1 NRIP1 CD36 SSH1 SENP6 EPHA3 P4HA1 DDX60L SLC8A1 XRN1 AEBP2 PARP14 DLC1 RPTOR GIGYF2 EXOC4 MYCBP2 CAB39 AKAP12 ZNF638 PNPT1 AGPAT5 ZNF148
LIMCH1 SCARB1 MAGI2 ATRNL1 SLC2A3 AUTS2 SPRED1 TCERG1 SNX5 HIVEP2 ADGRB3 GLI3 ZNF652 EPHA6 SNX14 MTUS1 ANKRD11 DDX10 MMP16 AGAP1 ZNF146 UBE3D MDM4 MACROD2 PGK1

Decreased expression (100):
- GAPDH (glyceraldehyde-3-phosphate dehydrogenase)
- IGF2 (insulin like growth factor 2)
- PTMA (prothymosin alpha)
- VIM (vimentin)
- COL1A1 (collagen type I alpha 1 chain)
- RPL23 (ribosomal protein L23)
- RPS6 (ribosomal protein S6)
- TMSB10 (thymosin beta 10)
- HSPA5 (heat shock protein family A (Hsp70) member 5)
- RPL19 (ribosomal protein L19)
- EIF1 (eukaryotic translation initiation factor 1)
- ACTG1 (actin gamma 1)
- TPT1 (tumor protein, translationally-controlled 1)
- RPL34 (ribosomal protein L34)
- RPL35A (ribosomal protein L35a)
- RPLP1 (ribosomal protein lateral stalk subunit P1)
- HNRNPC (heterogeneous nuclear ribonucleoprotein C)
- HSP90AA1 (heat shock protein 90 alpha family class A member 1)
- EXT1 (exostosin glycosyltransferase 1)
- LMNA (lamin A/C)
- FTL (ferritin light chain)
- HMGB2 (high mobility group box 2)
- COL3A1 (collagen type III alpha 1 chain)
- MED13 (mediator complex subunit 13)
- RPS19 (ribosomal protein S19)
- IER3 (immediate early response 3)
- ARIH1 (ariadne RBR E3 ubiquitin protein ligase 1)
- HNRNPH1 (heterogeneous nuclear ribonucleoprotein H1)
- RPL38 (ribosomal protein L38)
- TLE4 (TLE family member 4, transcriptional corepressor)
- ASH1L (ASH1 like histone lysine methyltransferase)
- B2M (beta-2-microglobulin)
- PPM1D (protein phosphatase, Mg2+/Mn2+ dependent 1D)
- TOP2A (DNA topoisomerase II alpha)
- GNAS (GNAS complex locus)
- RPL36 (ribosomal protein L36)
- THSD4 (thrombospondin type 1 domain containing 4)
- RPS3 (ribosomal protein S3)
- VCL (vinculin)
- ARID4B (AT-rich interaction domain 4B)
- RPS27A (ribosomal protein S27a)
- RACK1 (receptor for activated C kinase 1)
- S100A6 (S100 calcium binding protein A6)
- RPS14 (ribosomal protein S14)
- RPL26 (ribosomal protein L26)
- TPR (translocated promoter region, nuclear basket protein)
- RPLP0 (ribosomal protein lateral stalk subunit P0)
- POTEF (POTE ankyrin domain family member F)
- WAC (WW domain containing adaptor with coiled-coil)
- NAP1L1 (nucleosome assembly protein 1 like 1)
- NUCKS1 (nuclear casein kinase and cyclin dependent kinase substrate 1)
- DSCAM (DS cell adhesion molecule)
- CRH (corticotropin releasing hormone)
- KDM3A (lysine demethylase 3A)
- RPL31 (ribosomal protein L31)
- PACS1 (phosphofurin acidic cluster sorting protein 1)
- NPM1 (nucleophosmin 1)
- HIP1 (huntingtin interacting protein 1)
- DDX5 (DEAD-box helicase 5)
- NME2 (NME/NM23 nucleoside diphosphate kinase 2)
- EEF2 (eukaryotic translation elongation factor 2)
- ZSWIM6 (zinc finger SWIM-type containing 6)
- SPAG9 (sperm associated antigen 9)
- ANXA2 (annexin A2)
- EIF4A1 (eukaryotic translation initiation factor 4A1)
- AFF4 (ALF transcription elongation factor 4)
- HELZ (helicase with zinc finger)
- H3-3B (H3.3 histone B)
- CLTC (clathrin heavy chain)
- RSL1D1 (ribosomal L1 domain containing 1)
- RPS29 (ribosomal protein S29)
- RPS8 (ribosomal protein S8)
- RPS11 (ribosomal protein S11)
- AKT3 (AKT serine/threonine kinase 3)
- CCND1 (cyclin D1)
- ACSL3 (acyl-CoA synthetase long chain family member 3)
- CEP350 (centrosomal protein 350)
- RPS24 (ribosomal protein S24)
- ARF1 (ARF GTPase 1)
- MARCKS (myristoylated alanine rich protein kinase C substrate)
- RAB1A (RAB1A, member RAS oncogene family)
- ST13 (ST13 Hsp70 interacting protein)
- UBE2D3 (ubiquitin conjugating enzyme E2 D3)
- HNRNPU (heterogeneous nuclear ribonucleoprotein U)
- CALU (calumenin)
- HIF1A (hypoxia inducible factor 1 subunit alpha)
- MARCHF6 (membrane associated ring-CH-type finger 6)
- KLF6 (KLF transcription factor 6)
- SMURF2 (SMAD specific E3 ubiquitin protein ligase 2)
- RPL27 (ribosomal protein L27)
- RPL37 (ribosomal protein L37)
- QKI (QKI, KH domain containing RNA binding)
- SOX4 (SRY-box transcription factor 4)
- TCF7L2 (transcription factor 7 like 2)
- HSP90AB1 (heat shock protein 90 alpha family class B member 1)
- RPS21 (ribosomal protein S21)
- CADM1 (cell adhesion molecule 1)
- SQSTM1 (sequestosome 1)
- SIK3 (SIK family kinase 3)
- FUS (FUS DNA/RNA binding protein)
